Organism: Homo sapiens
Source: Harmonizome dataset LINCS L1000 CMAP Signatures of Differentially Expressed Genes for Small Molecules
Set type: small molecule perturbation
Association: gene-small molecule associations by differential expression of gene following small molecule perturbation
Measurement: gene expression by L1000 assay

Increased expression (120):
- PER2 (period circadian regulator 2)
- YTHDC1 (YTH N6-methyladenosine RNA binding protein C1)
- GPATCH8 (G-patch domain containing 8)
- CLU (clusterin)
- TCERG1 (transcription elongation regulator 1)
- CXCL14 (C-X-C motif chemokine ligand 14)
- KRT10 (keratin 10)
- ADD3 (adducin 3)
- SEC24B (SEC24 homolog B, COPII component)
- USP7 (ubiquitin specific peptidase 7)
- SRRM2 (serine/arginine repetitive matrix 2)
- MED13 (mediator complex subunit 13)
- GFUS (GDP-L-fucose synthase)
- CYBA (cytochrome b-245 alpha chain)
- LTBP3 (latent transforming growth factor beta binding protein 3)
- ADORA2B (adenosine A2b receptor)
- H2BC12L (H2B clustered histone 12 like)
- CYB561 (cytochrome b561)
- C7 (complement C7)
- SRRM1 (serine and arginine repetitive matrix 1)
- S100A9 (S100 calcium binding protein A9)
- PER1 (period circadian regulator 1)
- TNPO3 (transportin 3)
- RB1CC1 (RB1 inducible coiled-coil 1)
- ARMCX3 (armadillo repeat containing X-linked 3)
- F12 (coagulation factor XII)
- LRRC59 (leucine rich repeat containing 59)
- MICALL1 (MICAL like 1)
- ZYX (zyxin)
- RAE1 (ribonucleic acid export 1)
- ZFP36 (ZFP36 zinc finger CCCH-type)
- SLPI (secretory leukocyte peptidase inhibitor)
- MRPS30 (mitochondrial ribosomal protein S30)
- CEP350 (centrosomal protein 350)
- GOSR1 (golgi SNAP receptor complex member 1)
- RSRC2 (arginine and serine rich coiled-coil 2)
- MVP (major vault protein)
- AKAP8L (A-kinase anchoring protein 8 like)
- PCOLCE (procollagen C-endopeptidase enhancer)
- SQSTM1 (sequestosome 1)
- DPP8 (dipeptidyl peptidase 8)
- C3 (complement C3)
- H2BC5 (H2B clustered histone 5)
- SYNGR3 (synaptogyrin 3)
- PURA (purine rich element binding protein A)
- KLF4 (KLF transcription factor 4)
- JMJD6 (jumonji domain containing 6, arginine demethylase and lysine hydroxylase)
- NCOA1 (nuclear receptor coactivator 1)
- ELANE (elastase, neutrophil expressed)
- BRD2 (bromodomain containing 2)
- FAM193A (family with sequence similarity 193 member A)
- FOS (Fos proto-oncogene, AP-1 transcription factor subunit)
- EGFR (epidermal growth factor receptor)
- DUSP1 (dual specificity phosphatase 1)
- NAA35 (N-alpha-acetyltransferase 35, NatC auxiliary subunit)
- SLC1A1 (solute carrier family 1 member 1)
- 1060P11.3
- NME3 (NME/NM23 nucleoside diphosphate kinase 3)
- CHD1 (chromodomain helicase DNA binding protein 1)
- USP9X (ubiquitin specific peptidase 9 X-linked)
- TSPAN4 (tetraspanin 4)
- DDIT3 (DNA damage inducible transcript 3)
- RBBP6 (RB binding protein 6, ubiquitin ligase)
- TIMM9 (translocase of inner mitochondrial membrane 9)
- NAA16 (N-alpha-acetyltransferase 16, NatA auxiliary subunit)
- EGR1 (early growth response 1)
- H1-2 (H1.2 linker histone, cluster member)
- EIF5 (eukaryotic translation initiation factor 5)
- COPS2 (COP9 signalosome subunit 2)
- PSMD12 (proteasome 26S subunit, non-ATPase 12)
- SYNJ1 (synaptojanin 1)
- LUC7L2 (LUC7 like 2, pre-mRNA splicing factor)
- KCNJ15 (potassium inwardly rectifying channel subfamily J member 15)
- GPI (glucose-6-phosphate isomerase)
- RCAN1 (regulator of calcineurin 1)
- RIOK3 (RIO kinase 3)
- SPEN (spen family transcriptional repressor)
- PRKRIP1 (PRKR interacting protein 1)
- FOXO3 (forkhead box O3)
- ITM2A (integral membrane protein 2A)
- UTP18 (UTP18 small subunit processome component)
- H2AC6 (H2A clustered histone 6)
- CDC25A (cell division cycle 25A)
- SF1 (splicing factor 1)
- ING3 (inhibitor of growth family member 3)
- CA12 (carbonic anhydrase 12)
- DDX21 (DExD-box helicase 21)
- DNAJB2 (DnaJ heat shock protein family (Hsp40) member B2)
- FNBP4 (formin binding protein 4)
- SLC30A1 (solute carrier family 30 member 1)
- SETD2 (SET domain containing 2, histone lysine methyltransferase)
- KRT17 (keratin 17)
- TENT5A (terminal nucleotidyltransferase 5A)
- MAGEA6 (MAGE family member A6)
- DDX10 (DEAD-box helicase 10)
- CRTC3 (CREB regulated transcription coactivator 3)
- PJA2 (praja ring finger ubiquitin ligase 2)
- G0S2 (G0/G1 switch 2)
- JUN (Jun proto-oncogene, AP-1 transcription factor subunit)
- H2BC12 (H2B clustered histone 12)
- MPC1 (mitochondrial pyruvate carrier 1)
- CFD (complement factor D)
- FKBP11 (FKBP prolyl isomerase 11)
- BCL3 (BCL3 transcription coactivator)
- CNOT4 (CCR4-NOT transcription complex subunit 4)
- SREBF1 (sterol regulatory element binding transcription factor 1)
- CHPT1 (choline phosphotransferase 1)
- MAPT (microtubule associated protein tau)
- RYBP (RING1 and YY1 binding protein)
- TEX10 (testis expressed 10)
- CAPN1 (calpain 1)
- APPBP2 (amyloid beta precursor protein binding protein 2)
- RELB (RELB proto-oncogene, NF-kB subunit)
- MAGEA3 (MAGE family member A3)
- SON (SON DNA and RNA binding protein)
- DUSP6 (dual specificity phosphatase 6)
- ACAT1 (acetyl-CoA acetyltransferase 1)
- MAGEA12 (MAGE family member A12)
- ARID4B (AT-rich interaction domain 4B)
- SLC35D1 (solute carrier family 35 member D1)

Decreased expression (137):
SFN, TFDP2, PRKAR2B, STMN1, G3BP1, MFAP5, MARCKS, NAV2, TMEM230, CETN2, NREP, SMYD2, PTN, MAF, LCK, IFI44, ALCAM, SEC22B, CCL5, FADS2, TMEM97, PIK3C2B, CLEC7A, FABP5, TP53I3,
RGS1, MSMB, PBXIP1, H2AZ2, OPHN1, EPHB2, ST6GAL1, SLC25A6, SCD, CDK2AP1, SULF1, TYMS, PIK3R3, COL4A2, FABP7, HEY1, C2CD5, CCL20, TARP, RAPGEF5, OSBPL10, EPHA3, TMSB15B, LTBP1, CRYAB,
GPNMB, EMP1, CTSC, BSG, C14orf132, SASH1, PHGDH, TGFBI, TXNRD1, ZWINT, DKK3, IFI6, PCSK1, FDFT1, PLCB1, COLEC12, DAPK1, PLXND1, C5AR1, PDLIM3, COL4A1, SRP9, YWHAQ, FDPS, LRIG1,
NUSAP1, MSMO1, ACKR3, MANSC1, LBH, TUBB, LAPTM4B, SLC16A1, IFI44L, SQLE, FOLR1, GPC3, TM4SF1, MARCKSL1, LDOC1, SNX10, INSM1, ACLY, GSN, TNFAIP8, FGF13, CCNG2, PCNA, GNPTAB, HSPA8,
TOX3, STC1, CCL4, IGFBP2, MLLT11, RRM2, HMGB3, UCHL1, TPGS2, LDLR, RECQL, CADM1, MB, CEMIP2, TSC22D1, LPAR6, APEX1, ITGBL1, CXCR4, TRDV3, EVL, RALGDS, RBP1, HMGB2, TOP2A,
HMGCS1, ADGRG1, ITGA6, LGR5, MGP, RBM3, PFN2, NETO2, TUBB4B, HMG20B, GIMAP6, PCLAF

Gene list: BRD-A26002865_V4877_NEU_24.0_h_10.0_um
